Gene set: Characterization Epigenomic Tgf-Beta Nmumg GSE140551 1
Species: Mus musculus
Database: Enrichr library RNAseq Automatic GEO Signatures Mouse
Study: GSE140551
Set type: genes differentially expressed between conditions of a GEO RNA-seq study

Up-regulated or higher (250):
Skil, Frmd4a, Lrrk1, Nav2, Rdh10, Fermt1, Wnt7b, Map1s, Tes, Hip1r, Rara, Nrp2, Bhlhe40, Gpc1, Runx1, Pcdh1, Irf2bpl, Ier5l, Ano1, Arhgef2, Foxp4, Plxnb1, Slc6a8, Egfr, Kansl3,
Pdgfb, Fpgs, Fosl2, Spsb1, Rhob, A930018M24Rik, Fgd6, Ercc2, Dusp16, Zfp36l2, Clic4, Myo7a, D630003M21Rik, Tmem132a, Atp1a2, Septin9, Pmepa1, Pak1ip1, Rai1, Atxn7l2, Dzip1l, Ldlrad4, Xbp1, Ppp1r13l, Sema4c,
Zfpm1, Rap1gap2, Rab38, Dock5, Csnk1g2, Arid3a, Pde4d, Fos, Nfil3, Git1, Igf1r, Dusp28, Farp1, Cep170b, Gjb4, Apol9a, Bnc1, Itgb5, Gadd45b, Cnnm4, Klhdc8a, Sh3pxd2b, Schip1, Iffo2, Gadd45g,
Csk, Ccdc120, Klf10, Pde7a, Colgalt1, Mst1r, Cish, St3gal2, Osbpl5, Cdc42se1, Trib3, Kcnn4, Prrg4, Scx, Eif6, Phldb3, Dhx32, Slc35e4, Plekha2, Lad1, Bmf, Lhfpl2, Samd4, Kctd10, Cnnm3,
Tgfb1, Sh3bgrl2, Fgfrl1, Mex3a, Lmna, Ubtd1, Phlda3, Plpp5, Ehbp1l1, Pxdc1, Dram1, Aff1, Rasl12, Parvb, Sash1, Foxq1, Ppp1r16a, Maea, Ddit4, Adam8, Csnk1e, B4galt1, Rab11fip5, Gjb3, Mgat1,
Rassf8, Smad7, Enc1, Olr1, Zbtb38, Ctbp1, Synj2, Arid5a, Glis2, Jup, Nbl1, Epb41l1, Hrh1, Whrn, Gcnt2, Src, Cux1, Cttnbp2nl, Igsf9, Smurf2, Plec, Ddi2, Plaur, Slc7a6, Prmt2ip, Rcl1,
Myo1e, Adgre5, Dusp10, Hyal2, Ccn4, Itga2, Pim1, Sertad4, Mfhas1, Ltbp3, Bmpr2, Slc27a4, Phlda1, Junb, Tmem138, Il4ra, Rab31, Elk3, Luzp1, Arhgef40, Ube2f, Rhbdf1, Gtf2ird1, Midn, Fam167a,
Capn2, Myo10, Unc5b, Sh3bp2, Steap4, Sbk1, Pfkfb3, Creb3l2, Lzts2, Blcap, Foxf2, Itgb6, Fndc3b, Lamb3, Map7d1, Plekho1, Ptpn21, Dot1l, Fkbp5, Acvr1, Arhgef5, Atp2b4, Mab21l4, Nrip1, Polr1g,
Sppl3, Tuba1c, Arhgef18, Tuba1a, Tiam2, Spred2, Pdlim7, Homer3, Plekhg3, Itpkb, Ap2a2, Epb41l2, Klf7, Mims2, Furin, Iqgap1, Cfap43, Aff4, Snai1, Bok, Ctbp2, Cimap1c, Cdh6, Amigo1, Gm7008,
Pdgfa, Fzd2, Dusp2, Hk2, Lrrfip1, Micall1, Gpsm1, Smurf1, Ski, Atp10a, Cxxc5, Mdga1, Rnf19b, Krt20, Dnmt3a, Efna2, Ankrd50, Lmcd1, Zfp827, Inava, Chst15, Lfng, Add2, Vgll4

Down-regulated or lower (250):
Ptprj, Pex5, Atm, Depp1, Pla2g3, Cxcl5, Atosa, Nsmaf, Dennd1c, Mblac2, Osgin1, C2cd2l, Pcf11, Hsf2, Gbp8, Acap2, Exph5, Slc26a2, Trpv3, Proser2, Cyp3a13, Gm15374, Gm15369, Abra, Fgd4,
Pax8, Daam2, Pdp2, Ifit3, St8sia4, Nemp2, Mab21l3, Map4k5, Ypel2, Tsc22d2, Ugt1a5, C1qtnf3, Arhgef26, Gdf15, Gm15372, Ints6l, Epha7, Tmem126b, Slc10a2, Ermard, Ankrd12, Wdr76, Mrpl50, Eml4, Usp46,
Plscr4, Nabp1, Ccl20, Kpna2rt, Gm12258, Ap3m2, Mx2, Zc3h12c, Extl2, Spry1, Trim71, Rgs2, Rasa2, Tmem41a, Fga, Cgn, Cox7c-ps1, Flrt3, Aph1b, Bmp4, Helq, Id3, Htr1b, Nt5c3, Ccdc126,
Smg1, Tsc1, Pdik1l, Zbtb18, GM21967, Jade1, Fam53b, Nkd2, Tob1, Snx32, Ppm1k, Gm4631, Shpk, Grb7, Zfp667, Plpbp, Rasgef1a, Pakap, Gca, Acer3, Foxa2, Zfp773, Armh4, Per3, Ppara,
Fam107b, Cdkl5, Pgap1, Icam5, Slc35a5, Hs3st3b1, Nudt7, Cxcl1, Ift80, Sdr39u1, Tprkb, Polr3g, Slf2, Tbc1d24, Tesk2, Evi5, Zfp938, Tlr4, Ppargc1a, Thumpd2, Kansl1l, Trim12c, Fzd4, Chd2, Clec2d,
Ppp1r3c, Pigh, Lysmd2, Gm45062, Map3k1, Mybl1, Mkks, Slc17a9, Camk4, Gata6, Ska2, Btbd8, Map3k8, Slco4a1, Parp16, Nemp1, Stc1, Kdm7a, Frat2, Crb3, Tmem171, Hectd2, Frmd4b, Rassf6, Ccne2,
Usp1, Cpeb4, Lipe, Albfm1, Lypd6, Serpind1, Tnfsf9, Tbcel, Parp14, Lrrc14b, Klhdc7a, Peli1, Sgms2, Rapgef3, Maf, Akap17b, Ndrg1, Zfp950, Rev3l, N4bp2l1, Npy4r, Lrig2, Nfkbiz, Nceh1, E2f2,
Cep43, Zfp239, Mid1ip1, Zfp280b, Ncoa7, Naip1, Gm4724, Cutal, Lpar2, Rnd3, Klf3, Chac2, Dbp, Kat2b, Etfbkmt, Adamts15, Foxn2, Prr15l, Atad5, Chka, Arid5b, Slc16a6, Mlycd, Ifit3b, Cavin2,
Ugt1a2, Mbip, Cry2, Foxd2, Dclre1b, Shroom2, Mcc, Rubcnl, Atxn7, Apln, Nfe2l2, Amd1, Klf8, Ipcef1, Net1, Plcxd2, Enpp4, Zfp367, Bicd1, Tspyl2, Fam241a, Samd9l, Ppargc1b, Med13, Abhd18,
Eya1, Dennd4c, Pnpt1, Dolpp1, Thbd, Slc25a30, Tnfsf15, Gm15376, Nudt12, Fchsd2, Slc5a6, Rps24-ps3, Eps8l3, Tsen54, Gpr146, Cbx7, Pyroxd1, Barhl2, Zfp189, Ap1ar, Tlr3, Aqp11, Adamts5, Gm16464, Khnyn
